# CRCGN015_HEPG2_48H:I19

Organism: Homo sapiens
Source: Harmonizome dataset Carcinogenome Chemical Perturbation Carcinogenicity Signatures
Set type: small molecule perturbation
Association: gene-small molecule perturbation associations by differential expression of gene following small molecule perturbation
Measurement: gene expression by L1000 assay

thiotepa 98.88 um perturbation at 48 h in HEPG2 (Carcinogenome)

Increased expression (28):
CDPF1 P4HA2 NR1H2 SCRN1 SNX11 CRTAP KDM5A CBR3 TUBB6 DDB2 GTPBP8 NUCB2 LPGAT1 ATP1B1 HYOU1 LOC127933115 COLGALT2 ZMAT3 APLP2 PNRC1 MICALL1 IGF2R CTSB ZNF510 CEMIP2
PARP4 MDM2 SLC2A6

Decreased expression (34):
PSMD10, DHRS7, TES, SLC35A1, BABAM1, MTERF3, WDR12, TGDS, MRPL37, BNIP3, RIDA, SMARCB1, PCBD1, AHSA1, IDH3B, SUPV3L1, IL24, THOC6, SLC4A2, PCID2, DCTN6, WDR46, ATP5PB, HSP90AA1, SDHB,
DNAJC2, POLR2I, NDUFB6, EXOSC5, PSMA3, E2F5, FASTKD5, PUF60, PPP2R3C
